Organism: Homo sapiens
Source: Harmonizome dataset LINCS L1000 CMAP CRISPR Knockout Consensus Signatures
Set type: gene perturbation
Association: gene-gene associations by differential expression of gene A following perturbation of gene B
Measurement: gene expression by L1000 assay

Increased expression (250):
RPS4Y1, DCK, KDM5D, RPA3, NUSAP1, USP7, TMEM158, PRKAR2B, TMT1A, IGFBP2, NRGN, TMSB15A, NETO2, SERPINF1, GINS1, MAD2L1, MMP9, EIF1AY, FASN, LMNB1, PCP4, SCNN1A, GGH, TSPAN13, CLU,
HMGB3, CCL19, SLBP, NMU, POLE2, DCXR, RARRES2, RAD23B, GLUL, CCNA2, ADH1B, DHFR, SLC3A1, ITGB3BP, WASF1, OIP5, GNAS, CD81, ZNF652, KIF20A, HSD11B1, CHKB, TIMP3, HMGB1, BCHE,
MYBL1, PRKCB, DNASE1L3, INSIG1, CDC7, CD9, FGFR3, HMGB2, CD99, SLC27A5, RNASE1, GUCY1A1, DBF4, GUCY1B1, PSRC1, THY1, HSD17B6, CPA3, LDB2, OLFM1, FBXO5, GET1, UGCG, PRKACB, NUCKS1,
SAP30, NNMT, ITGAE, CYP2B6, CHI3L1, NEK2, FAM3C, FAM149A, HMGN5, DUT, CPB1, NPM3, ADIRF, PCLAF, HADHA, RCN2, RACGAP1, BANK1, H2AZ1, SEC23A, TIPRL, CD69, PDIA3, SIRT3, GUSBP3,
ARL6IP1, KCNJ8, MRTFB, RBL2, DDX3Y, CACNA2D2, RLIG1, PLEKHF2, CCNE2, CNN3, MCOLN1, ACSM3, ATF1, SSX2IP, LBR, NR2F2, FMO3, TOB1, NR2F1, CST3, RAPGEF5, TMEM50B, LEFTY1, ANPEP, SLC2A4RG,
AQP9, SIKE1, BIRC5, GTSE1, ZNF329, HNRNPA3, CXCL12, HNRNPL, C7, ACAT2, LEF1, TOP2A, CYP2A6, DDHD2, PHTF2, VCAM1, C1orf174, AP3S1, GNB1, APMAP, CDK14, NUDT6, TMEM106B, SDC2, CIT,
COXFA4, DNAJA3, ADORA2B, ALDH3A2, TYMS, EXPH5, ANXA6, CR2, ATP5ME, CDC20, STMN1, MOCS2, POLR2L, FCER1A, PAXIP1, NPY1R, PAK1IP1, TBC1D9, SSBP2, SYT1, TARDBP, PIK3R1, HMMR, DEPDC1, NDUFB6,
PLA2G12A, HAUS3, SELENOP, TSPYL4, IL7R, OSBPL8, PPA2, CST7, SELENBP1, KLHL23, TCL1A, RRM2, ENC1, LSM5, HMGN4, GBE1, LOX, NUDT1, SAXO6, ADH1C, DSCC1, PSD3, SYBU, NUDT11, RAD51AP1,
TEX30, TYROBP, RSBN1, COPS4, MS4A1, ASPM, ZNF22, MCM6, CSAD, ADH5, RBBP8, NEMP1, PRDX2, ZNF124, KCND3, ZCCHC10, TBC1D16, RASGRP1, ELOVL6, KRAS, AIMP1, ELP5, NPY, SRP9, GPSM2,
PAX5, SAMSN1, SKP2, USP1, AEBP1, RAB13, PRIM1, SPCS3, MPC1, DPY19L2P2, TMPO, NELL1, ZFP36L1, TSPAN5, BCL11A, NDUFA6, TMEM47, AKR1B1, CCNB2, PPID, PRC1, PIMREG, SLC37A4, GINS2, DLEU1

Decreased expression (249):
AKR1B10 TNFSF10 MX1 IFIT1 TM4SF1 KRT14 HSPA1A IFI27 IFIT3 KRT7 CXCL5 CRYAB KRT17 RELB MX2 XIC PDZK1IP1 LGALS3BP CASP10 CXCL8 IKBKE IFI44L ABLIM1 BHLHE41 KYNU
SULT1C2 LAMC2 HSPA6 AMDHD2 TRIM29 IFI44 EGR1 GCNT3 KRT16 HSPB8 ISG15 MVP TNFAIP2 OAS1 IFI6 TSPAN8 VNN1 HSPH1 CDKN1A ATF3 MYOF FOSB IL32 OAS2 HERC6
OPTN MYBPC1 DNAJB2 JUNB PARP12 ISG20 KLK11 SFRP1 KLK10 RIGI COL15A1 TUFT1 ZC3H12A H2AC6 ADAMTS5 OASL TNFRSF10B MMP7 GPRC5A ANXA1 LCN2 TGFA HMOX1 EFNA1 RRAGD
IFIH1 DNAJB1 SAMD9 CX3CR1 TICAM1 INAVA PTHLH RRP12 AKR1C3 ITGA3 FNDC3B COL9A2 GPX2 BAG3 IER5 IRF1 BMP2 LAMB3 SLPI IFI35 GBP2 PPFIBP2 ADGRE5 OAS3 SYNM
CX3CL1 BST2 RAB11FIP1 DKK1 MATN2 S100A7 TUBB2A RSAD2 TRIM16 KLF4 S100A11 CSGALNACT1 PHF11 KRT23 SOX9 SPRR2B TDRD7 SP110 NRCAM TNFAIP3 GRN DUSP5 CHGB PLAAT3 SAMD4A
SMAD3 TRAF3IP2 OXTR DLK1 STAT1 CYP24A1 TNIP1 BCL3 GALC MIA GOLGB1 KRT81 TM4SF4 AIM2 ARL14 APOL1 TAP1 SLC67A1 CDK5RAP3 FHL2 ABCG2 ENAH TCN1 PLAU P4HA2
PSMB8 SERPINB5 HOMER1 CLTB CXCL1 PIP PIM1 TNFRSF12A ATF4 MAP4K4 GLA LGALS4 S100P GABRP HBEGF KLK5 IGF2BP3 BIK SLC7A7 CTSE IL1RN TFF1 PCSK5 SLC18A1 LPIN1
CRYBG3 CCN2 F3 FERMT1 PMEPA1 ARHGEF3 CCL20 RTP4 RRAD PSEN1 MYO1C IL15RA ALDH1A1 UPP1 RIPK2 TM9SF3 CALML5 PADI2 TFF2 POLDIP2 RHOF PIK3CD TIPARP SOBP INPP4B
UBE2L6 DEFB4A VGLL4 RALB MYO6 PPP1R15A COL4A1 SERPINB1 KLF6 NEU1 IFIT2 TM4SF20 IL36G SIK1 LY6D TNNC1 KIF2C H2BC12 FGF1 EEIG1 LIMK2 WARS1 CLIC3 FXR1 TENT5A
ITGB4 ELF4 NINJ1 KLF5 LRP4 PEG3 L1CAM GGT1 PI3 RNASET2 SP100 MGLL SVIL GRAMD2B SQSTM1 SLC12A2 GAB2 IRF9 ROBO1 TRANK1 H2BC5 CNTN1 RBMS1 IL15

Gene set: STK40
serine/threonine kinase 40.  (NCBI Entrez Gene Database, 83931)
Link: https://ncbi.nlm.nih.gov/gene/83931
